Gene list: BRD-K42191735_buparlisib_PC3_24_h_1.11_um
Species: Homo sapiens
Database: Harmonizome dataset LINCS L1000 CMAP Signatures of Differentially Expressed Genes for Small Molecules
Set type: small molecule perturbation
Association: gene-small molecule associations by differential expression of gene following small molecule perturbation
Measurement: gene expression by L1000 assay

Increased expression (43):
- 1060P11.3
- ADH1B (alcohol dehydrogenase 1B (class I), beta polypeptide)
- AKAP12 (A-kinase anchoring protein 12)
- ALDH1A1 (aldehyde dehydrogenase 1 family member A1)
- ALDH1A2 (aldehyde dehydrogenase 1 family member A2)
- ASS1 (argininosuccinate synthase 1)
- CCN2 (cellular communication network factor 2)
- CDC42EP3 (CDC42 effector protein 3)
- CFB (complement factor B)
- CHRDL1 (chordin like 1)
- CRIM1 (cysteine rich transmembrane BMP regulator 1)
- CUTA (cutA divalent cation tolerance homolog)
- CXCL13 (C-X-C motif chemokine ligand 13)
- DNPH1 (2'-deoxynucleoside 5'-phosphate N-hydrolase 1)
- ENPP2 (ectonucleotide pyrophosphatase/phosphodiesterase 2)
- EPAS1 (endothelial PAS domain protein 1)
- FEZ2 (fasciculation and elongation protein zeta 2)
- FHL1 (four and a half LIM domains 1)
- GABBR2 (gamma-aminobutyric acid type B receptor subunit 2)
- H2BC12 (H2B clustered histone 12)
- H2BC12L (H2B clustered histone 12 like)
- H2BC5 (H2B clustered histone 5)
- H2BC8 (H2B clustered histone 8)
- IRS2 (insulin receptor substrate 2)
- LAMP1 (lysosome associated membrane protein 1)
- LGALS8 (galectin 8)
- MSLN (mesothelin)
- NEFM (neurofilament medium chain)
- NPY (neuropeptide Y)
- NR2F2 (nuclear receptor subfamily 2 group F member 2)
- NR4A2 (nuclear receptor subfamily 4 group A member 2)
- PLPP3 (phospholipid phosphatase 3)
- PTGDS (prostaglandin D2 synthase)
- PTPN6 (protein tyrosine phosphatase non-receptor type 6)
- RASGRP1 (RAS guanyl releasing protein 1)
- RGS5 (regulator of G protein signaling 5)
- RND3 (Rho family GTPase 3)
- ST6GAL1 (ST6 beta-galactoside alpha-2,6-sialyltransferase 1)
- TFAP2B (transcription factor AP-2 beta)
- TFPI2 (tissue factor pathway inhibitor 2)
- TGM2 (transglutaminase 2)
- TSPAN4 (tetraspanin 4)
- VAMP1 (vesicle associated membrane protein 1)

Decreased expression (33):
NLGN4X, HEPH, DDX3Y, P4HA2, ENO1, AKR1B10, SESN1, HS3ST1, IMPA2, KDM5D, STK26, DSC2, EREG, AK4, TUBB6, CD24, NQO1, RPP38, GPER1, MOCOS, DDIT4, CA12, STK17A, S100A8, ABCC5,
EGLN3, BNIP3, PLOD2, APOB, DHRS2, CCP110, PPP1R3C, FCER1G
